Set: Fluocinonide
Species: Homo sapiens
Database: Enrichr library LINCS L1000 Chem Pert Consensus Sigs
Set type: genes differentially expressed after treatment with a drug or compound
Resource: https://maayanlab.cloud/sigcom-lincs/#/Download

Up-regulated or higher (246):
ACKR3, ACSL1, ADA, ADGRE2, ADH5, AGTR1, AHCY, AIF1, ALDH1L1, ALDH2, ALOX5, ANGPTL4, ANPEP, AP2M1, APBB2, APOLD1, AQP1, AQP9, AREG, ARHGDIB, ARHGEF10, ASPA, ASRGL1, ASS1, ATP1A2,
ATP5F1D, AUTS2, BGN, BHLHE41, BHMT, BHMT2, BST2, C1QB, CA12, CA2, CA9, CAMK2N1, CAPG, CASP2, CCNA2, CD14, CD163, CD93, CDK6, CDKN2A, CDS2, CEBPD, CENPE, CFD, CHST15,
CNPY3, COL1A1, COL1A2, COL3A1, COL5A2, COL6A3, CPD, CPS1, CPSF7, CSRP2, CUEDC2, CXCL5, CXCL9, CYP2C9, CYP2E1, DAPK1, DEPP1, DEPTOR, DHDDS, DHFR, DMD, DTX4, DYNC1H1, ECPAS, EFHD1,
EHD2, EIF2S3, EIF3A, EIF5A, EMP1, ENPP4, ERLIN1, ETNPPL, F13A1, FAM107A, FAM169A, FARP1, FBN2, FCER1G, FEM1B, FGFR3, FGR, FIS1, FKBP5, FLT1, FMO3, FPR1, FTH1, GADD45B, GATM,
GJA1, GLUD1, GLUL, GPER1, GPM6A, GPX1, GPX4, GRB14, GRHPR, GRK2, HCK, HCLS1, HELLS, HEY1, HIPK2, HMG20B, HMGB1, HNRNPL, HOXC10, HOXC6, HPN, HSD17B4, HSDL2, IKZF1, IL1RN,
INSR, IPO5, ITGB1BP1, IVNS1ABP, JADE2, JAM3, KANK1, KCNN3, KIAA0930, KIF1B, KIF20A, KLF6, KLF9, KNG1, LGALS8, LOX, LTF, MAMLD1, MAOA, MAOB, MAP1A, MCF2L, MCOLN1, MGLL, MKNK1,
MME, MRPS16, MSN, MST1, MTDH, MTUS1, MYOF, MYRF, MZB1, NAA15, NAT1, NFKBIA, NID2, NNMT, NOTCH3, NOTCH4, NRN1, NUCB1, OXA1L, PAN2, PBLD, PDK4, PDZK1, PER1, PFKL,
PGGHG, PILRA, PILRB, PLAAT3, PLEK, PLVAP, PLXND1, PMP2, PNISR, PODXL, POLR2E, POSTN, PPP1R14B, PTBP3, PUF60, PWP1, RAG1, RBPMS, REG1A, RGCC, RGS5, RNASE2, RNF128, RPS4Y1, SCD5,
SCGB2A2, SCRN1, SH3BP4, SH3GL3, SH3TC1, SIRT3, SKP1, SLC12A7, SLC16A1, SLC1A3, SLC25A28, SLC27A5, SLC2A2, SLC31A2, SLC4A4, SLC6A1, SLC6A3, SLC7A7, SMARCE1, SNRNP70, SOD2, SPARCL1, SPIN1, SRC, SRRT,
STAB1, TBCD, TFF1, TIMM13, TIMM9, TKTL1, TM4SF4, TMEM176A, TMEM176B, TMEM259, TMPRSS3, TNFSF13, TSC22D3, TUBB2A, TYROBP, UCHL1, UPB1, VSIG4, VWF, WSB1, ZBTB18

Down-regulated or lower (248):
COL10A1, KDM3A, APPL2, NELL2, VEGFA, NR4A1, PRKD3, ADO, COCH, EGR3, IL13RA2, TGFBI, NDUFAB1, CCR2, RAP1GAP, PLAU, PTN, CEMIP, SEMA4C, HS2ST1, PARVA, ASXL2, DDIT3, GSTM3, PDCD10,
GATA6, P2RX5, SERPINE2, MAF, STAP1, LY96, KYAT3, PFDN4, WSB2, CSRP1, CCL19, ISG20, GCLM, OSTM1, OGFOD1, ADAM19, CHGB, MMP9, AK1, DLD, GALNT3, AGAP1, AMMECR1, CARHSP1, DLK1,
LGALS3, SLC44A4, PDGFRA, ACVR1, ATP6V1D, ARMCX1, HSPA1A, CEACAM5, ACP5, FNDC3A, EXOSC4, SPAG16, PHTF2, TSNAX, DENND1B, THBD, CCL21, INSIG1, CLIC1, EPCAM, TMEM255A, TFAP2C, KLRB1, COG5, KRT81,
TRIB2, COMMD8, TGM2, CLDN4, MOCOS, PIP5K1B, SLC27A2, MDK, ARG2, IFI27, ID1, SLC6A14, CASP4, DUSP5, COG7, EGR2, TMEM158, DHRS7, PHLDA2, LAMC2, CEP57, GLS, CYB5R1, S100A7, DNAJC12,
SFRP4, CADM1, BCL10, SLC25A24, TENT5A, NR4A2, KRT15, SUCO, NT5E, QPRT, GDF15, RBP1, RXYLT1, SEL1L3, RAB3GAP2, DPYD, TRPS1, GDF11, NQO1, PTGER4, WNT5A, SLPI, AKR1B10, MCFD2, SLC1A4,
PPM1H, KLK5, CCL2, SEMA3C, LCN2, XYLT1, SLIT2, MB, KRT19, EPHB2, APOBEC3B, PYCARD, PTPRN2, SFRP1, MLF1, BTN3A3, ENPP1, OPN3, RNASET2, CXCL8, TM4SF1, IER2, HMGCS1, PCSK1N, IL6,
CYP1B1, ALDH1A3, CDC42SE1, WT1, ITGA4, CLGN, HERPUD1, JUN, PHYH, TGFA, QPCT, VPS28, SLFN12, SOX9, TXNDC9, PCSK1, GNAS, PAPSS2, SOAT1, CFI, SMAD3, CEACAM6, PMP22, HSPA6, IL7,
CXCL14, SH3GLB1, LPAR6, CHRDL1, NFE2L3, DSC2, FRZB, LBH, CAVIN3, CDH11, GULP1, OSBPL10, OSMR, RPL39L, JCHAIN, NEU1, CTSK, SCYL3, MSMO1, VLDLR, DCN, PRSS8, IER3, FOSL1, MATN2,
TGFBR3, STX1A, ZNF217, MICAL2, GPNMB, OVGP1, VDR, KYNU, LAPTM4B, DNAJB9, PLN, DEFB1, ID4, LIF, DHCR24, DHCR7, PDPN, EPYC, BEX3, NME7, CHIC2, TMEM45A, DEFB4A, RARRES2, ZMAT3,
PIK3CA, AZGP1, NR0B1, CDC25B, ORC4, TOX3, LXN, HSPA8, MMP7, STK17A, HMOX1, CLDN3, NOTCH2NLA, VIM, FXYD3, MMP11, GCH1, INAVA, MARCKSL1, PRDX2, BTG2, PRKACB, CXCL12
